Set: BRD-K72541103_JAK3 Inhibitor I_PC3_24.0_h_10.0_um
Species: Homo sapiens
Database: Harmonizome dataset LINCS L1000 CMAP Signatures of Differentially Expressed Genes for Small Molecules
Set type: small molecule perturbation
Association: gene-small molecule associations by differential expression of gene following small molecule perturbation
Measurement: gene expression by L1000 assay

Increased expression (2):
GABRP, GCLC

Decreased expression (12):
- CD24 (CD24 molecule)
- CFD (complement factor D)
- CFH (complement factor H)
- CRISP3 (cysteine rich secretory protein 3)
- CYCS (cytochrome c, somatic)
- DEFB1 (defensin beta 1)
- ICAM3 (intercellular adhesion molecule 3)
- IGFBP3 (insulin like growth factor binding protein 3)
- IL7R (interleukin 7 receptor)
- INHBA (inhibin subunit beta A)
- PCOLCE2 (procollagen C-endopeptidase enhancer 2)
- SERPINE1 (serpin family E member 1)
